Organism: Homo sapiens
Source: Enrichr library HDSigDB Human 2021
Set type: gene signatures collected for Huntington's disease research
Resource: https://www.hdinhd.org/

Genes (320):
OSBPL10 DMRTC1B CERT1 METTL1 PDXDC1 GJD4 ACSL6 TMEM9 TPPP3 ST6GALNAC4 GOLT1A NSMCE2 CPNE2 LRP11 NUDT16 PRKCZ VPS45 CTNNBL1 MIDN PANK2 KCNC1 DNAJA4 PLP2 MUSTN1 VGLL2
PRL RAB6C CSTF3 CYP4F3 RAB6A CNTNAP4 KLF5 INPP5F USP28 TMEM62 ODF2 TRAM2 MTA3 ADAMTSL5 OSBPL3 PLEKHF2 PLA2G12A ABCG8 MED12 NFATC2 FRAT1 H3C14 FBXL5 H2AC7 RAMP3
NUS1 CCDC136 UBQLN1 TRAPPC14 CSRP3 TSR2 TCEAL5 DLGAP4 RAB6D PRKCI TCEAL8 MB ANKRD40 AKAP6 ABAT LANCL1 FBP2 SERHL TFDP2 TIAM2 PTPRD RETREG1 ST3GAL5 FBXO31 ASPH
MORN2 GABRD SLC25A33 BHLHE22 ATF3 POLA2 TSPAN17 SAT1 HSPB7 TMEM53 GLDN SPSB1 SPSB2 S100A4 HCFC1R1 ZKSCAN2 H2AC8 ASB12 POPDC3 HAGH MLLT3 FBRSL1 GCNT2 PPIC IL23R
SERPINB1 FBXO34 SNX13 OTUB2 NRAP CIPC RAD52 NAPB TUBA4A PHLDA3 TK1 CATSPER2 ALPK3 RIPK2 ARHGAP44 PEMT HDGF AHNAK NRSN1 ATP1B4 FAM184B NT5C3A APBB1 KLRK1 OR2F1
MREG HHIPL1 SLC45A3 PACRG COPG1 IFNGR2 PDLIM2 SPAG11B KLRC4-KLRK1 FBL TEAD4 NGFR SUPT6H TBC1D1 LMCD1 RGCC MYBL2 XIRP1 CD300LD INPPL1 NECTIN3 TRAF3 HSPA2 NUDT5 SMYD2
MFGE8 PCNX1 H2AC4 KCP PDXDC2P RPL21 DMRTC1 TG BEX4 CRIP3 TBC1D16 MRPS34 CTNNA3 PIGQ SBF1 FRAT2 PRKN FAM53B H3C13 SART1 PPARGC1B NCAM1 ARHGAP24 POP7 SEMA3F
OR2F2 CNMD GDNF HNRNPUL1 PTHLH CMTM4 SAT2 GOLGA3 CIMAP3 PIGO CD300LF CA14 CACNG1 PPP2R5C AOPEP NXN MYH1 KCNIP2 TNFRSF12A DEFB123 CASR HIPK3 CNTNAP2 PDLIM3 DUSP11
DLEC1 SERHL2 POLR2C CHEK2 PACSIN3 SYNCRIP DOK5 IRGC SCTR WBP1 COL6A2 TRIT1 SLC47A1 PTX3 ICMT MYBPC1 TCEAL3 MT3 CEACAM16 ACSS1 PANX1 VKORC1L1 CDC42EP5 VLDLR UBE4B
RASL11B CDKN1A ATP9A OR8D4 IRF3 KIF1B ETHE1 FARP1 USH1C AOC2 SLC47A2 CD1D SPAG11A SLN COASY DICER1 TJAP1 ASH2L LTBP4 CHST3 CEACAM21 HLX POU4F1 ANKRD1 BIN1
CCNE2 HFE LSG1 CXADR TGFB3 CAMK2D ITGA5 RARS2 ADAMTS20 BARD1 TUBB6 SCUBE2 COX7B2 RPS6KA3 ZFP36L2 BBC3 ACOT9 STRN4 TIMM9 OTUD7B ATP2B4 FHL1 RSPH1 SMTNL1 MAP3K7CL
HNRNPL FAM171B TADA3 FZD5 CD177 OLFM1 HELB B3GAT1 SESN2 SCNM1 IRF5 SLC39A12 BIRC5 TLE1 UVRAG DDIT3 DZIP1 GRAMD2B SHISA4 MKNK2 KLHL30 PRRC1 HSPB1 RIIAD1 CLK2
ROM1 SLC1A1 OR4C6 H3C15 PEAR1 KCNK15 AMHR2 CHRNB1 DGKH UCK2 CORO2A PCDHB5 SCRIB ZNF106 ERF RMP64 UGGT1 PKIG CCNDBP1 SMC3

Gene set: Genes Down-Regulated In Expression In HSALR 20B Myotonic Dystrophy Mice Treated With ASO 445236 Vs Untreated HSALR 20B Mice GSE38962
Study: GSE38962
